RRP36
Homo sapiens, CM4AI KOLF21J CRISPRi Gene Perturbation Atlas, Harmonizome

Up-regulated genes (258):
AADAC, ABO, ADPRHL1, AKR1C1, ALB, ALOX15B, ALOX5, AMIGO1, ANKRD2, ANKRD65, ANKRD9, ANO3, ARGFX, ARVCF, ATG9B, ATP5MGL, B3GALT2, BAAT, BARX1, BATF3, BCL6B, BHLHE41, C16orf54, C17orf107, C1orf122,
C1orf141, C1orf162, C1QL2, C1QL3, C1QTNF12, C3orf70, C6orf52, CACNA1G, CARD6, CCDC12, CCDC8, CCDC92, CCR9, CD34, CDH6, CDK20, CENPX, CFAP74, CHCT1, CHRM1, CHRNA9, CNBD2, CNTNAP1, COX6A2, CPA2,
CPA4, CRHR1, CSRNP1, CST1, CTXND1, CYGB, CYP4F12, DCAF4, DDC, DPP7, DPYSL4, DRD4, DRICH1, DUSP29, EIF3F, EIF5AL1, ELF4, EMILIN1, ENTPD2, EPCIP, EPHA3, ERLN, EXOC8, F7, FAM117A,
FAM153A, FAM167A, FAM3D, FBXO24, FBXO32, FCGBP, FCRLB, FGF7, FIBIN, FLT4, FMO1, FOXB1, FOXJ1, FXYD3, GABRA4, GDNF, GIP, GIPR, GLB1L, GOLGA7B, GPR146, GPRASP1, GRM2, H3C14, HDHD2,
HERC4, HIVEP3, HSD17B1, IGFALS, IL12A, IQCF3, IRF4, IRF7, KCND3, KCNE1, KCNE4, KCNF1, KIAA2012, KIFC2, KLHDC1, LAT, LBHD1, LCP2, LGALS14, LIX1L, LRRC19, LRRIQ3, MAPK11, MAPK8IP2, MBLAC1,
MCRIP1, MED25, MEP1B, MGARP, MMP26, MORC4, MPIG6B, MRO, MROH6, MST1, MTTP, MUC1, MUC16, MYH7B, MYOCD, NALCN, NANOS2, NAP1L3, NAT16, NCK1, NIPSNAP3B, NLRC3, NLRP9, NOTCH4, NOTO,
NPM2, NPTX2, NSG2, NUTM2A, OLFML1, OLIG2, OPTN, OR1L6, OR52A1, OR9Q1, OXTR, P2RX7, PADI2, PCDH17, PCDHB4, PCDHGB6, PHF24, PIK3C2G, PLA2G2A, PLA2G2C, PLPPR4, PLXNA3, PNCK, PNLIPRP2, PNPLA5,
PPBP, PRB2, PRODH, PROKR1, PRSS21, PRSS22, PSMB4, PTK6, PTPN7, QRICH2, RBM20, RELN, RGN, RHOXF2, RNF14, RUNDC3A, SAMD3, SBK2, SCN3A, SCUBE3, SCYL1, SEMG1, SERTM2, SGCG, SIRPB1,
SLC10A6, SLC22A1, SLC22A6, SLC28A1, SLC5A10, SORL1, SPDEF, SPINK2, SPMIP11, SPMIP9, SPRYD3, STOML1, SUPT5H, SYNJ2, TAF5, TAMALIN, TBKBP1, TDO2, TEKT2, TENT5C, TENT5D, TESK1, TGM2, THSD7B, TIE1,
TIMP1, TLE2, TLR3, TMEM71, TMEM82, TMEM86A, TMPRSS5, TPRA1, TRAM1L1, TRIAP1, TRIM17, TRIM29, TRIM73, TTBK1, TTC22, TTLL11, TTLL13, TTPA, TUBA4B, TUBA8, UBE2QL1, VMO1, WBP2NL, WDR81, YIPF7,
ZBTB12, ZFP92, ZNF219, ZNF221, ZNF224, ZNF486, ZNF563, ZSCAN22
